# Cbfb KD mouse GSE18148 sample 1225

Organism: Mus musculus
Source: Enrichr library Gene Perturbations from GEO
Set type: genes differentially expressed after knockdown, knockout, mutation or overexpression of the named gene
Resource: http://www.ncbi.nlm.nih.gov/geo/

Up-regulated or higher (420):
Runx3, Kif20a, Cd9, Fam241a, LHFP, Hsd3b7, Apol8, Melk, Rhoc, Rhag, Slfn4, Ca1, Ly96, Ngp, Nudt4, Ncaph, Fhip1a, Septin5, BC023969, Zbtb32, Usp18, Bub1, Rhd, Tmem98, Casp3,
Cdc6, Depdc1a, Trim10, Yes1, Prr5l, LOC433053, Ifi44, Tjp1, Nfil3, Mlf1, Jdp2, Rad51ap1, GM19310, Cebpb, Morrbid, Bambi-ps1, Dapl1, Abhd1, Ppfibp2, Plekhd1, Prc1, Sap30, Gpt2, Ar, Slc4a1,
Nuf2, Tph1, Vdr, Nedd4, Fhdc1, Lyz1, Ecm1, Myadm, Pglyrp1, Rnf128, Pla2g7, Gem, Csprs, Rap1gap2, Fabp4, Pygl, Penk, Klk1b27, Lrrc34, Camp, Itgb3, Ahsp, Hap1, E2f7, Ccnb2,
Stra6, Ltf, Gpld1, Cpm, Sgo2a, GM3601, Il4, Fgl2, B230214O09Rik, Adh6a, Gja1, Pkdcc, D430019H16Rik, Kif22, Ifitm6, Myh3, Map4k5, Cdkn3, Trgv4, Selp, Smim48, Ncapg, Rad51, Ddx43, Myo6,
Mkrn2os, Tg, Spc24, Serpina3g, Ncmap, Esm1, Cc2d2a, Ripk4, Dab2ip, Dnase1l3, Med7, Thada, Plk1, Neb, Cenpv, Dkk3, Cdca8, Shld1, Lgmn, Cyp26b1, Ccl5, Fcgr3, Pbk, Fpr2, Tubb2a,
Gadd45b, Ccr2, Zwilch, Grn, Emilin2, Rflnb, Cenph, Batf, Grk3, Anxa3, Cenpe, Carhsp1, Blvrb, Chd7, Wdfy2, Dusp5, Pink1, Nid2, Gna15, Agpat4, Trgv3, Sv2c, Snap23, Kif4, Lrpap1,
Paqr3, 5430414B19Rik, Glt28d2, Ass1, Mboat1, Tcf7l2, St3gal6, Ier3, Aqp1, Scd2, Chdh, Fah, Mt2, Gzmk, Apoe, Nfe2, Brip1, Akap19, Casp1, Col6a4, Fabp5, Socs2, Frzb, 5033430I15Rik, Il12rb1,
F2rl1, Areg, Ifi44l, D4Ertd76e, Trib1, Gzma, Rnase4, Igkv6-23, Tgm2, Cd177, Lig1, Tmcc2, Tlcd5, Evi5, Cela1, LOC73899, Shcbp1, Cdk1, Cradd, Lmnb1, Iqgap2, Hmgn5, Alox15, Mpzl2, Rrm2,
Cacnb3, Mki67, Adk, Cttn, Il1rl1, Dscc1, Ermap, Slc15a3, Mirt1, C3, Rad54l, H2-Q5, Ube2c, Casp4, Ccne2, Epas1, Slfn3, Plekho1, P2ry14, Ppic, Acaa1b, Coch, Pdzk1ip1, Pik3ap1, Ccl1,
C130075A20Rik, 4930422N03Rik, Hey1, Gm15708, Csf2, Tbx21, Smco4, Alox5ap, Stil, Fam221a, Gadd45a, Bex1, Jpt2, Art2a, Mns1, Kctd12, 1700061F12Rik, Atf3, LOC243676, Tk1, Cxcl3, Cyp11a1, Cenpi, Ccdc25, Cdca5,
Lgals3, Kcnk5, Ca2, Gna14, Tox2, Six5, Kif3a, Epn2, Stmn1, Klk1b9, Tnfsf14, Klrg1, Xdh, Snx9, Slc35d3, Cdkn1a, Tex35, Itga7, Trem3, Slc39a4, Mmp9, H2-Q2, Pou2af1, H2-Ea, Ccr8,
Rbpj, 2010109K09Rik, Endod1, Mmp8, AI506816, S100a8, Gm13012, Cebpa, Ifitm3, Pxmp2, Prdm1, Mtmr10, Hemgn, Fndc10, H2bc13, Pde3b, Ccr5, Apol11b, Klk1b11, Ptgir, Gpsm2, Kcnf1, Syk, Mgat4b, Ltb4r1,
Prtn3, Lrg1, Esco2, Ctsh, Pdlim4, 3830612M24, Myo1d, Hbb-b2, Racgap1, Birc5, Wfdc21, H2ac23, Kel, Tubb2b, Sdr39u1, Nabp1, Hopx, Lyz2, Cxcl2, Ccn4, Lamc1, Dstn, Tspan14, H1f2, Klk1b16,
Uhrf1, Fcmr, Tubb2a-ps2, Il1r2, Dmwd, Alad, Kif11, Tnfsf8, H2-Eb1, Fam234a, Lcn2, Gpd2, Ifitm1, H2bc22, Gadd45g, Ccna2, Hbb-b1, Cldn13, Alas2, Ccr4, 8030497I03Rik, Bhlhe40, Espl1, Pparg, Spon1,
Snca, H60a, Medag, Plxnd1, Igsf23, Lyl1, Nckap1, Trib2, Lonrf1, Cep290, Depdc1b, Ccr3, Mpo, Plbd1, Ccs, Sipa1l2, Hba-a2, Chil3, Srsf12, E2f8, Trib3, Dagla, S100a9, Actg2, Kif18b,
Smox, Gpr160, Ifitm2, Ebi3, 2310031A07Rik, H3c2, Il17rb, Cxcl10, Slc7a10, Cass4, Ccnb1, Maff, Cdkn2b, Ly6a, Gas2l3, Kntc1, Lpar3, Cd24a, Olfm4, Mir1931, Dsp, Xaf1, Ckap2, H2-T24, Lgals3bp,
Gm5544, Tmigd1, Igfbp4, Lmo2, Fabp12, Dusp10, Plac8, Egln3, Clic4, Lag3, Ermn, Sgo1, Il10, Irf8, Hdc, Bik, Khdc1a, Aurkb, Iigp1, Hp

Down-regulated or lower (180):
LOC100504837, E430024C06RIK, B4galnt1, Pik3ip1, Arhgap20, Trim30d, Gbp2b, Cstpp1, Apol9b, Gimap5, Tnnt2, Ampd1, Cd7, Itgae, Cd55, Cyth4, Prdm5, Adamts6, Tmod4, Cd38, Slc26a10, St8sia6, Nsg2, Dipk1a, Ccr6,
Erdr1x, Tceal8, Pdk1, Tnfaip8l2, Ctsw, Tmem176b, Cd72, Dhrs3, Abhd14b, Gpr68, Hdac9, Cst7, Map3k5, Apobec3, GM3626, 4833403J16Rik, Arhgef5, Plscr1, Igflr1, Dnah7b, Rab3ip, Pde7a, Vsir, Psd2, Maged1,
Slc22a2, Tmem176a, Cbx7, Entrep3, Arhgap5, Adam8, Cap1, Lclat1, Mcoln3, Gpr18, Trim12a, Gucy1b1, Sema4f, Ly6e, Prdx6, Gpr65, Sesn1, Pdcd1, Rec8, Tnfrsf14, Bmp2, Mob3a, Reck, 2310001H17Rik, Slc9b2,
Gm2897, A130040M12Rik, Smc4, Apol7b, Zfp946, Gucy1a1, Lratd2, Tmem63a, Acsbg1, Gzmb, Gm4274, Nrn1, 1200015M12Rik, AI661384, Matn2, Cd160, Camkk1, Dstyk, Gm3373, Gm11783, Gsta4, Elovl6, 4930486L24Rik, Lad1, Coro2a,
Phyhd1, Cldn12, Armc7, Spin2c, Gm5547, Tbc1d19, Dhx40, Tspoap1, Klrb1f, Ctnna1, Pls3, Zfp982, Abcb1a, Kcnq1ot1, Id3, 2610027H17Rik, Cd83, Prrg1, Ikzf4, Slc2a3, Armcx1, Ccdc160, Axl, Cnrip1, Zdhhc15,
Golm1, 3930401B19Rik, Nr3c2, Ephx1, 5330406M23Rik, Ift80, Bivm, Dtx4, 5830436I19RIK, Eno3, Tktl1, AI467606, Trim5, Ptger2, Cripto, Il18r1, Ptpn22, Trav6-3, S100a4, Spry1, Acap1, Clec2d, Spaca1, Bmyc, Gm3579,
Immp2l, LOC552906, Dok2, Fggy, Cd96, Scg5, Lpin1, Mex3b, Ms4a4d, F630007L15Rik, Vmn2r84, Ldhd, Atp6v0e2, AI504432, Rbbp9, Abtb3, Sdc4, Ramp1, Mdfic, Ifngr1, Tha1, Ces2c, Nkg7, Stat4, Npas4,
Lypd6b, Saraf, Susd2, Pfn2, Rundc3b

Study: GSE18148
